# Rosiglitazone-1800 mg/kg in Corn Oil-Rat-Heart-5d

Organism: Rattus norvegicus
Source: Enrichr library DrugMatrix
Set type: genes differentially expressed in rat or human cells and tissues after a compound
Resource: https://ntp.niehs.nih.gov/drugmatrix/

Up-regulated or higher (288):
Abcc1, Abcf2, Abra, Abtb1, Acaa2, Acadl, Acadm, Acads, Acadvl, Acox1, Acsl4, Actn3, Actr10, Ada, Adam15, Ak3, Akap12, Alpk3, Ampd1, Ankmy2, Ap2m1, Aqp7, Atp5f1a, Atp5mc2, Bag3,
Bri3, Btf3, Btg2, Ca3, Casq1, Cavin3, Cd36, Cd63, Cebpd, Cep85, Chkb, Ciapin1, Cidea, Cisd1, Ckm, Clcc1, Clk4, Clpx, Cnppd1, Col4a1, Cops2, Cops4, Cox7b, Cpd, Cpt1b,
Crat, Creg1, Cryab, Cs, Csde1, Csrp1, Ctsl, Cul3, Cyp2e1, Cyp4b1, Cyp4f6, Dcn, Ddc, Ddit4l, Decr1, Dhrs3, Dhrs7c, Dkk3, Dsp, Eci3, Eif4ebp1, Emc3, Enc1, Ephx2, Esam,
Ezh1, Fabp4, Fcgrt, Fgl2, Fhl1, Fkbp5, Fos, Fth1, Furin, Fyttd1, Gask1b, Gda, Gipc2, Glul, Gmpr, Gpc1, Gpcpd1, Gpihbp1, Gpnmb, Gstp1, Gyg1, H1f0, Hadh, Hadhb, Hbp1,
Hectd1, Herpud1, Hmgn3, Hmox1, Hnrnpa1, Hprt1, Hspb8, Ibsp, Id1, Ier2, Igfbp3, Ip6k1, Ipo13, Ivns1abp, Kank1, Kansl2, Kcna2, Kcnk3, Klc1, Klf15, Klf4, Klf9, Klhl41, Lamb2, Lars1,
Ldb3, Lix1l, LOC100910973, LOC494529, Macrod1, Maf1, Map2k1, Med25, Mfn2, Mgll, Mgst1, Mllt3, Mlycd, Mrpl15, Mtarc2, Mtus1, Mustn1, Mybpc1, Mybpc2, Myl11, Mylk2, Mylk3, Myot, Mypn, Napa,
Ndrg4, Nedd4, Nedd8, Nek7, Nfe2l2, Nit2, Nnt, Nob1, Nol3, Nomo1, Nploc4, Npm1, Npy, Nqo1, Nr0b2, Nudt7, Numa1, Obscn, Osgin1, Pacsin3, Pbld1, Pccb, Pde4dip, Pdk2, Pdk4,
Penk, Per1, Pfkm, Pgap6, Phb2, Pik3ip1, Pitrm1, Plat, Plcg1, Pnpla2, Pparg, Ppfibp1, Ppm1b, Ppp1cb, Ppp1r3c, Ppp2ca, Prodh1, Prodh2, Prps1, Psma5, Psma6, Psmc1, Psmc2, Psmc5, Psmd2,
Psme4, Ptgr1, Ptp4a3, Pts, Rab11b, Rab11fip5, Rack1, Rb1, Rbis, Retreg1, Retsat, RGD1561181, RGD1564906, Rhot1, Rmnd5a, Rpl10, Rpl23, Rpl6, Rps15, Rps20, Rps6, Rps8, Rsl1d1, Rxrg, Samm50,
Schip1, Sdcbp, Sec31a, Secisbp2l, Selenop, Selenow, Sesn1, Slc25a20, Slc25a4, Slc3a2, Slc40a1, Slc6a8, Slco2b1, Snn, Snw1, Snx33, Sod1, Sox17, Spcs3, Sptbn1, Srsf5, Stmp1, Stradb, Sult1a1, Sumo3,
Tceal9, Tcp1, Tcp11l2, Tfam, Timp4, Tmem14c, Tmem38a, Tmod4, Tmt1a, Tnni2, Tob2, Tor1aip1, Tprg1l, Tpt1, Trappc13, Trim63, Tspan3, Tst, Tubb4b, Txn1, Txnip, Ube2b, Ube2g2, Ugp2, Urod,
Use1, Vdac2, Vezt, Wbp1l, Wbp2, Wdr13, Wdr45, Ybx1, Ybx3, Ypel3, Zbtb7a, Zfp36, Zfp36l2

Down-regulated or lower (312):
Acot13, Acta1, Acta2, Actn2, Adora3, Adprhl1, Akr1b1, Akt1, Akt2, Alas1, Alkbh3, Anxa1, Apln, Apoo, Araf, Arf4, Arid2, Arl2bp, Atf3, Atp1b1, Atp5f1c, Atp5f1d, Atp5mc1, Atp5mc3, Atp5mf,
Atp5po, Baat, Babam2, Banf1, Bckdhb, Bola3, Bpnt1, Bsg, Btbd1, C18h18orf32, C20h6orf136, Capg, Card19, Cav1, Cavin2, Ccdc141, Ccdc80, Ccl2, Ccn2, Ccng1, Cd48, Cd74, Cfl1, Chchd3, Chordc1,
Chpt1, Chst10, Cnn3, Coa5, Col4a5, Col5a1, Col5a3, Col6a1, Col6a3, Cops9, Copz2, Coq10a, Coq7, Cox10, Cox14, Cox5a, Cox6a2, Cox8b, Csrp3, Cstb, Ctnnal1, Cxcl12, Cycs, Dennd5a, Dlat,
Dnajc15, Doc2g, Dot1l, Dpagt1, Dram2, Dyrk2, Egln1, Egln3, Ehd1, Ehd2, Ehd4, Eif4a1, Eln, Fblim1, Fbxw5, Fhl2, Fkbp1a, Flna, Fuom, G0s2, Gja1, Glod5, Gnb1, Grn, Habp4,
Hacd1, Hccs, Hcfc1r1, Hhatl, HIAT1, Hikeshi, Hk1, Hmga2, Hopx, Hrc, Hspa5, Hspb6, Hspe1, Htra1, Htra3, Idh3a, Ifngr1, Igfbp5, Immt, Inha, Inhbe, Inpp5a, Iqsec2, Isg20l1, Isyna1,
Itgb1bp2, Kcnt1, Kdelr2, Kgd4, Pnp, Kmt2b, Lamb1, Ldha, Ldhal1, Ldhb, Lgals1, Lgals3bp, Lhfpl6, Lman1, Lmcd1, LOC690109, Loxl1, Ltbp4, Luc7l2, Lum, Lynx1, Manf, Marcks, Mcee, Mdh1,
Mdh2, Med1, Mef2a, Memo1, Mfap5, Mgp, Micos10, Mlip, Mmp15, Mmp2, Mpc1, Mrpl16, Mrpl17, Mrpl18, Mrpl28, Mrpl41, Mrpl42, Mrps16, Mrps23, Mrps30, Mrps35, Mtch2, Mtx2, Myadm, Mybpc3,
Myl3, Ndufa3, Ndufa5, Ndufaf8, Ndufb10, Ndufb11, Ndufb5, Ndufb7, Ndufb8, Ndufs2, Ndufs7, Nexn, Nfib, Ngdn, Nid2, Nlgn2, Nme2, Nptxr, Nrep, Ola1, Pabir1, Pacc1, Pacsin2, Park7, Pcbp1,
Pcca, Pcolce, Pcsk6, Pecr, Pfdn1, Pgam1, Pgk1, Pkdcc, Pkp2, Pla2g5, Plbd1, Plpp7, Plxnd1, Pmm2, Podxl, Popdc2, Postn, Ppa1, Ppp1r14c, Prkar1a, Prph, Psmb10, Psme1, Ptgis, Ptgr2,
Pxdn, Pxmp2, Rab3a, Raly, Rangrf, Rarres2, Rbp1, Rbpms2, Rgs5, Rhoc, Rnf7, Rnpep, Rpl29, Rpl32, Rpl35a, Rps11, Rps17, Rps3a, Rpsa, Rrad, RT1-Da, S100a16, S100a4, Scp2, Sdhd,
Selenof, Serbp1, Serf2, Serpinh1, Sert1, Sh3bgr, Slc25a3, Slc35f5, Slc38a2, Sln, Smad5, Smap2, Snrnp27, Sod2, Sparc, Sparcl1, Spink8, Src, St3gal6, Stmn1, Sub1, Dst, Tacr1, Tagln2, Tbca,
Tcea3, Tcf4, Tfrc, Tgm2, Tigar, Timm17a, Timm21, Timp2, Tle5, Tmcc2, Tmem126a, Tmem256, Tnfrsf12a, Tnni3, Tnni3k, Tns1, Tomm22, Tpm1, Tpm4, Tppp3, Trak1, Trim72, Tsc22d4, Tuba1b, Tubb5,
Uqcc2, Uqcrh, Vdac3, Vegfa, Vim, Wdr1, Wdr83os, Wls, Wsb2, Xirp1, Ywhah, Zfand6
